Zileuton-450 mg/kg in Corn Oil-Rat-Kidney-3d
Rattus norvegicus, Enrichr library DrugMatrix

Set type: genes differentially expressed in rat or human cells and tissues after a compound
Resource: https://ntp.niehs.nih.gov/drugmatrix/

Up-regulated or higher (293):
Mrpl45, Sdf2l1, Snrpel1, Ppp1r1a, Ifrd1, Fgf9, Babam2, Pck1, Rps8, Cdk1, Psma6, Kcna2, Hsd17b10, Cox14, Dynll1, Gstp1, Umod, Rbis, Txn1, Sctr, Mrps7, Dennd6a, Sdc2, Mdh2, Psma4,
Rps6, Mrpl16, Ndufa5, Cbr4, RGD1561181, Rbp1, Rnls, Ripk4, Ostf1, Bola1, Zfyve21, RGD1565157, Fbl, Sccpdh, Uck1, Septin9, Rpl35a, Lmbrd1, Fxyd2, Rps5, St3gal6, Acaa2, Stt3b, Adtrp, Dusp11,
Clk3, Ubl3, Ephx1, Selenof, Prdx1, Mterf4, Nnt, Pop5, Rpl23, Timm8a1, Txndc12, Gadd45gip1, Rnf19a, Mgst1, Uqcrh, Ndufb5, Tmed7, Pdia3, S100a13, Psmb3, Psmc2, Polr2g, Yipf5, Xpo7, Uqcc2,
Psmd12, Ldhb, Urod, Slc31a2, Sec11c, Ppa1, Chrac1, Rtl8a, Kdelr2, Ugp2, Acyp1, Uba2, Tmem256, Cmbl, Akr7a3, Sult1c2a, Chchd4, Cdo1, Zfand6, Paxx, Psma5, Ldha, Bri3, Bckdhb, Vdac3,
Tmem50a, Eif3h, Upb1, Rps3a, Amfr, Anxa1, Acsl4, Nupr1, Pnpt1, Ggh, Tmed9, Smad5, Pfdn5, Ctsh, Ndufa3, Rab17, Yrdc, Tarbp2, Defb1, Cdc50a, Tm9sf2, Decr1, Prdx2, Ndufb7, Rnf128,
Rps10, Glod4, Atp6v1h, HIAT1, Chmp5, Brox, Hspe1, Coprs, Mtarc2, C1h11orf58, Irf2bpl, Nomo1, Cmc1, Kgd4, Dcn, Nudt7, Arl2bp, Timm10, Tspan12, Erlin1, Fam98a, Rpl39, Hdip1, Ndufb11, Pnrc1,
Akr1b1, Id1, Dnajc15, Med21, Calm2, Eif4e, Gripap1, Cr1l, Gpx2, S100g, Tbca, Depp1, Plaat3, Fmc1, Coq3, Thap4, Anpep, Glyatl2, LOC103690178, Cops9, Gsta2, Lrrc42, Rps20, Rsl1d1, Chordc1,
Stn1, Cebpd, Nap1l4, Ptcd3, Txnip, Atp5mf, Ibsp, Fam107b, Pfdn2, Mrps30, Gclm, Ddi2, Taf11, Use1, Psmb4, Tmem252, Ncbp1, Hprt1, Psma2, Mrpl28, Gnmt, Sub1, Cryab, Psmd6, Rpl32,
Acadl, Rps17, Spp2, Rhcg, Zfc3h1, Gbe1, Son, LOC685548, Mrpl18, Churc1, Crb3, Gadd45a, Sar1b, Clns1a, Cnn3, S100a16, Fahd2a, C5h1orf210, Rpl21, LOC494529, Nme1, Chchd3, Cox19, Cox7b, Ran,
Gchfr, Rexo2, Hddc2, Rpl13a, Pgcka1, Cyp2e1, Tmed10, Cyp4a8, Serpina10, Grpel1, Sod1, Dph3, Itpa, Snrnp27, Abcb10, Nme2, Slc22a12, Mrps23, Macrod1, Immt, Acaa1b, Cyp2c6, Crem, Ndufv2, Zfx,
G3bp2, Luc7l2, Washc3, Ephx2, Tceal9, C13h1orf116, RGD1564906, Bbs2, Tmem116, Hspa5, Ndufb2, Vim, Slc35e3, Apoe, As3mt, Selenoh, Nedd8, Eif2s2, B3GNT1, Tmem11, Polr2f, Mcrip2, Ces1c, Mgmt, Pdcd6ip,
Unc50, Gnpnat1, Ltap1, S100a4, Rps19, Rnpep, Cox7a2l, Nqo1, Ankrd13c, Gstm1, Gsta3, Tgoln2, Apoo, Bud31, Mrpl27, Mrpl50, Ldhal1, Slc25a25

Down-regulated or lower (307):
Aadat, Abca2, Abhd14a, Abhd14b, Abhd17c, Acsm2, Acy1, Adora3, Adss2, Aifm1, Ak3, Akr1a1, Aldh6a1, Anapc2, Anp32e, Arf4, Arhgap8, Aspa, Atp1b1, Atp5f1a, Atp5f1c, Atp5f1d, Atp5mc2, Atp5mc3, Atp6v0e2,
Atp6v1a, Atp6v1c1, Atrnl1, Banf1, Bckdk, Bnip3l, Brd2, Bsg, Btbd2, Btf3, Btg2, C13h1orf115, C1qbp, Ca2, Cavin3, Cbx6, Ccdc47, Cd63, Cd74, Cfl1, Cisd1, Clcn1, Clpx, Cmpk1, Cndp1,
Coa5, Col6a3, Comt, Copb2, Copg1, Copz1, Cotl1, Cox5a, Cpq, Crtap, Cryz, Csrp1, Cstb, Ctbp1, Ctdsp1, Cth, Ctsd, Cuta, Cxcl12, Cxxc5, Cycs, Dcxr, Ddc, Ddit4l, Degs1,
Dek, Dgkg, Dhrs3, Dhtkd1, Dio1, Dmgdh, Dpp4, Dpp7, Dram2, Dus1l, Dusp2, Dusp7, Echs1, Eci3, Eef2, Eif4g2, Enpep, Esd, Ethe1, Ezr, Fads1, Fam120a, Fbln5, Fbp1, Fbxw11,
Fmo1, Folr1, Furin, G6pc1, Gabarap, Gal, Galnt11, Galnt2, Gatm, Gclc, Gdi2, Glb1, Glmp, Glod5, Glul, Grhpr, Grn, Gspt1, Gstt3, Haao, Hadh, Hand1, Hao2, Hbs1l, Hibadh,
Hipk1, Hk1, Hmga2, Hmgn1, Hsbp1, Hsd11b2, Hspa8, Htra1, Iah1, Idh3g, Igfbp3, Igfbp5, Igsf11, Inmt, Isg20l1, Itm2c, Khk, Kiaa1191, Klk1b3, Pnp, Lactb2, Lamp1, Lamp2, Lamtor1, Lgals3bp,
LOC302085, LOC690109, Lrp2, Lrpap1, Lsm10, Ltbp4, Maf, Maf1, Mag, Marchf6, Mbd3, Mgat3, Micos10, Mif, Mpc1, Mpp1, Mrfap1, Mrps12, Mrps5, Msrb1, Mtch2, Myh9, Nat8f3, Ndel1, Ndrg1,
Nedd4, Nherf1, Nit1, Nlgn2, Nlrp6, Nptxr, Nr2f6, Nrep, Osgin1, Oxa1l, P4hb, Pabir1, Pah, Papss1, Pcbp1, Pccb, Pecr, Pgam1, Pgk1, Pkig, Plac8, Plbd2, Plekha1, Plekhb2, Pllp,
Pmm2, Pnpla2, Podxl, Ppp2ca, Ppp2r1b, Prc1, Prelid1, Proc, Prph, Prxl2b, Psma1, Psmd2, Psmd4, Psph, PTHR1, Ptpa, Ptprj, Pyroxd2, Rab11b, Rab11fip5, Rack1, Rbbp7, Rere, Retsat, Rhot1,
Rida, Rmnd5a, Rnasek, Rnf10, Rnf5, Rnps1, Rpl10, Rpl6, Rps11, Rps15, Rpsa, RT1-Da, Scoc, Sdcbp, Sdhb, Selenop, Serp1, Sert1, Sf3b2, Sfrp2, Sgta, Skap2, Slc17a5, Slc19a1, Slc22a1,
Slc22a18, Slc22a2, Slc25a10, Slc25a3, Slc27a2, Slc37a4, Slc3a1, Slc3a2, Slc4a4, Slc66a2, Slc6a8, Slc7a7, Slc7a9, Slpi, Snrpb, Snw1, Snx3, Sostdc1, Sparc, Spats2, Spp1, Sptbn1, Src, Srsf5, Stat3,
Stmn1, Stmp1, Sumo3, Sypl1, Tagln, Taldo1, Tardbp, Tff3, Tgm2, Thnsl2, Tln1, Tmem134, Tmlhe, Tnc, Tns1, Tpcn1, Tpm4, Tpp1, Trappc1, Tsc22d1, Tsen34, Tspan3, Tst, Tubb4b, Tubb5,
Uap1l1, Uqcrc2, Vdac2, Wbp2, Wdr83os, Ywhah, Zfp36l1
